Organism: Homo sapiens
Source: Enrichr library TF Perturbations Followed by Expression
Set type: genes differentially expressed after knockdown, knockout, mutation or overexpression of the named gene
Resource: http://www.ncbi.nlm.nih.gov/geo/

Up-regulated or higher (290):
RPS19, RPL7, EIF4A2, DHCR24, MAP4K4, RPS13, RPL4, RPS3, LDHA, PDIA3, GPRC5A, ITGA3, PTPRF, PPIB, RPS7, TMX4, RPL37, RPS24, ANXA1, PFKP, ANP32B, PAICS, TNFRSF10D, CADM1, EEF1B2,
RPL3, PALM2AKAP2, ECE1, MICAL2, SERBP1, ACLY, BASP1, RPL18A, IMPDH2, ITGA6, CALM3, COL4A2, LRRFIP1, GLUL, NUP98, PGAM4, PLXNA1, RFPL4A, ATP5F1B, FLNC, NFE2L1, CDC20, DUXAP9, ITGA5, TUBB6,
EIF3M, ALDOA, SSR3, MYO10, TEAD1, RPL11, HNRNPA1, PSMA1, CALM1, EIF3F, ACSL3, RPL9P8, UBE2C, VIM, DSG2, IARS1, LDHB, NPAS2, IGFBP4, RPS10, AHNAK2, TNC, ANXA5, ROBO2, RPL13A,
MCL1, SLC7A11, PCSK9, PLOD2, SERPINE2, SET, HSPA5, NABP1, RPL27, RPS11, GLUD1, HSPD1, EIF5A, PALLD, NPC1, TNS1, LIMCH1, ACTG1, RCN1, CD59, ASB1, RPL12, RPS3A, KPNA2, BACE2,
PRKCA, RTN4, RPL14, RAN, NOLC1, HSP90AA1, P4HB, RPS18, NIBAN1, HOOK2, UBASH3B, BTN3A3, LAMC1, ITGB1, RCC2, ATP5F1A, XPOT, MTHFD1, RPL26, CTSC, MYADM, EEF1G, HYOU1, EEF2, MKI67,
RPS8, S100A9, RPL5, LRRC75A, THBS1, UBE2S, PTGS2, MTRNR2L12, TXNDC5, RAI14, FADS2, DYNC1H1, HSPA8, MMP1, PDIA6, PRSS23, MT-CO3, TFRC, OSMR, HNRNPU, ANXA2, MT-ND6, PTMA, PABPC1, FSTL1,
PTPRG, LDLR, ADAM8, FAT1, CD151, HLA-DRA, CAPRIN1, ILK, FTH1, PSMD13, HLA-DPA1, TPT1, SULF1, RPL27A, CLIC1, GAPDH, CRIM1, FZD8, PAPPA, RND3, PDLIM5, FAR1, DNAJC10, PSAT1, MYC,
GNAS, NME2, ACTB, ANTXR2, COL8A1, AP2B1, MELTF, TIMP3, RPL7A, MT-ND5, HOMER2, BMI1, DSEL, CALR, RPL19, MT-ND2, PDZD8, RPL37A, LAMC2, EIF4G2, JUN, RPS6, PTGFRN, LMNB2, MTRNR2L1,
AOX1, LMAN1, DAAM2, CAVIN1, NUCLEOLIN, IL13RA2, RPS2, PLXDC2, TGFBR2, EIF1, SEPTIN6, GRAMD1B, FAT3, KRT18, PFN1, RSL24D1, HEG1, HSP90B1, SEL1L3, CCND2, HNRNPD, TUBA1C, IPO7, CAPG, RPL8,
HMGCS1, RAB27B, PXMP2, YBX1, MAP1B, PSMD2, HAS2, TRIM44, FN1, HOOK1, AGO2, RPL18, EPB41L3, DSP, RPL31, XRCC5, RIC8A, ATIC, GALNT3, PTPRM, COPB1, FRAS1, UBA52, SLC25A21, CSGALNACT2,
SERPINH1, FNDC3B, RPL29, RPLP2, ARPC2, NUFIP2, KRT19, RPL41, TPM4, MTRNR2L8, ACTN1, DDIT4, MYH10, RPL17, CHD3, BZW1, SLC22A5, HLA-DQB1, RPL32, EIF4A1, ITPRID2, DUSP4, CD44, ADAMTS1, RPL23,
IGF2R, FTL, NOP56, HDLBP, RPS27A, PKM, AGRN, LTBP1, BUB3, CNN3, RPSA, PHLDA1, HLA-DRB1, CLSTN1, WNT5A

Down-regulated or lower (310):
LAMP2, RRM2, SSH1, GDI1, THOC2, RBM3, RBPJ, SLC2A1, MORC4, XIAP, DNMT1, STAG2, CAV1, ARPC3, SLC29A1, DDX5, TPM3, RNASE12, SPRY4, HDAC6, DEK, PPP1CC, GAS6, PTGES, ZMIZ1,
EHD1, HNRNPA2B1, BRPF3, RPL7L1, KLHL4, SRSF10, DENR, EIF4H, FAT4, CD55, CCN2, OAS2, YWHAQ, CSF1, CASK, HSPH1, H6PD, WASHC4, MT2A, RPL39, DST, SERPINB6, PRRC2C, MT-CYB, PLPPR3,
B2M, NR3C1, NDST1, LAPTM5, NAMPT, E2F7, HLA-B, CLIP1, KCTD20, MED14, KDM5C, HMGA1, HPCAL1, PTPN12, PLAT, BCAP31, TGFA, CALM2, S100A6, PTTG1IP, NUMA1, SPTAN1, CSE1L, GALNT10, ABCF1,
DHFR, FLNB, SMARCA1, ANLN, TNS3, UBE3C, MT-CO1, CDCP1, DDAH2, EPHA2, AJUBA, TCEAL9, DNPEP, PPP2CA, TMSB4X, ENO1, TGM2, NASP, S100A11, PLP2, RANBP9, NQO1, BNIP3L, TUBA1B, PCNA,
MT-ATP6, HSPA4, SRSF3, HSP90AB1, SLC37A2, CDC42EP3, GTF2I, IER3, EIF1AX, HLA-A, RPS4X, CCDC69, ADGRF5, TANC2, OGT, NR2F2, EDIL3, RBMX, ADAR, ARHGAP5, ABLIM3, PTPN11, HNRNPH2, ITGB4, NGFR,
POLR1G, RPS27, ATP1B1, MACROH2A1, BCL2L1, SLC25A5, SHISA2, HNRNPH1, SLC25A3, TUBB2A, UBR2, ATP2A2, NCEH1, CST1, AFF4, RLIM, TIMP1, SLCO4A1, STK38, RPL36AL, PCNX4, ACTN4, ERP29, MAGED2, CENPF,
UACA, NUP153, MYL12B, AFF3, CDK16, TMED2, AFAP1, UBA1, ZFAND5, ESYT2, CCN1, WWC3, S100A10, ITGA2, IFIT2, MTCH1, APP, FAM13B, ACSL4, RPL15, USP9X, F2RL1, VEGFA, LASP1, NPM1,
LAMA5, CLIC4, KANK2, MYO18A, NONO, LAMB3, TIMP2, DNMBP, HSPA9, APLP2, MT-ND4, PBRM1, IFIT3, AHNAK, MSN, MMP14, SUN1, UBE2A, SPINT2, SBDS, NBPF14, IDS, UBAP2L, TMPO, HLA-E,
TRAM2, GSN, CUL4B, CHML, OSBPL3, LRRK1, ARHGAP29, RBBP7, PSME1, PRRC2A, NHERF2, SEPTIN7, HNRNPAB, KIF4A, ITPR3, MATR3, KNTC1, DDX3X, YWHAG, RHOA, CD99L2, FLNA, OGA, BRD2, ZNF185,
MORF4L2, TXNRD1, OGFRL1, HUWE1, WDR1, TRIO, CUL1, MYEOV, CST3, ELOVL5, PJA2, SMC1A, NUDT4, MT-ND4L, SLC5A3, HTATSF1, PRPF38B, ATRX, AKAP9, ALCAM, XPO1, HINT1, PABIR2, DDX39B, S100A4,
CHST11, VIPR1, NPEPPS, TGOLN2, CALU, CTNNA1, ADAMTS15, BAG6, UBC, MID1, IRAK1, MEA1, SLC25A6, DDX46, PPIA, SPTBN1, PHF3, ERAP1, MT-CO2, VAMP7, MT-ND1, TXNIP, SRPK1, H2AZ2, EIF2S3,
CANX, PGK1, PLS3, MT-ATP8, EEF1A1, SKP1, MAP7D3, LMNA, ADGRF1, SCN5A, WFS1, G3BP1, SMG5, DNAJB6, CST4, MCM3, MSH6, TAF7, TAX1BP1, NHERF1, BMP4, STMN1, SH3KBP1, NCAPG2, TAPBP,
CDC50A, CAPN2, SLC7A5, SH2B3, BAZ1B, ADGRG1, CTSD, SYNJ2, MYH9, CCND1

Gene set: EZH2 KO MDAMB231 HUMAN GSE72524 RNASEQ
Study: GSE72524
